# LJP005 MDAMB231 24H-dasatinib-10

Organism: Homo sapiens
Source: Enrichr library LINCS L1000 Chem Pert
Set type: genes differentially expressed after treatment with a drug or compound
Resource: https://clue.io/

Up-regulated or higher (38):
FADS1, FBLN1, PBXIP1, EIF1AY, DEPTOR, SFTPA2, GLUL, AKR1C1, YPEL5, MAGEA3, DCN, RARRES2, PLEKHA5, CAPN1, LDLR, SCD, PENK, FOXO4, TPP1, PDGFD, TMEM47, HLA-DMA, SALL2, COLEC12, IGHM,
IGKV4-1, GJA1, SQLE, MINDY1, TGFBR3, ECH1, FTH1, SREBF2, PDZK1IP1, COCH, SLC2A3, TSC22D3, NRCAM

Down-regulated or lower (37):
- ANXA3 (annexin A3)
- BUB1 (BUB1 mitotic checkpoint serine/threonine kinase)
- CA2 (carbonic anhydrase 2)
- CADM1 (cell adhesion molecule 1)
- CCN1 (cellular communication network factor 1)
- CCN2 (cellular communication network factor 2)
- CCND1 (cyclin D1)
- CCNE2 (cyclin E2)
- CEP55 (centrosomal protein 55)
- DKK1 (dickkopf Wnt signaling pathway inhibitor 1)
- EIF1AX (eukaryotic translation initiation factor 1A X-linked)
- EPCAM (epithelial cell adhesion molecule)
- F2RL1 (F2R like trypsin receptor 1)
- FABP4 (fatty acid binding protein 4)
- FXYD5 (FXYD domain containing ion transport regulator 5)
- HSPA8 (heat shock protein family A (Hsp70) member 8)
- ITGA6 (integrin subunit alpha 6)
- JAG1 (jagged canonical Notch ligand 1)
- MAD2L1 (mitotic arrest deficient 2 like 1)
- MAP4K4 (mitogen-activated protein kinase kinase kinase kinase 4)
- MCL1 (MCL1 apoptosis regulator, BCL2 family member)
- MCM3 (minichromosome maintenance complex component 3)
- MKI67 (marker of proliferation Ki-67)
- MT1X (metallothionein 1X)
- ODC1 (ornithine decarboxylase 1)
- PHLDA1 (pleckstrin homology like domain family A member 1)
- PODXL (podocalyxin like)
- RCAN1 (regulator of calcineurin 1)
- RGS4 (regulator of G protein signaling 4)
- RRM2 (ribonucleotide reductase regulatory subunit M2)
- SERPINE1 (serpin family E member 1)
- SFRP1 (secreted frizzled related protein 1)
- SMC1A (structural maintenance of chromosomes 1A)
- TM4SF1 (transmembrane 4 L six family member 1)
- TOP2A (DNA topoisomerase II alpha)
- UBE2C (ubiquitin conjugating enzyme E2 C)
- UBE2S (ubiquitin conjugating enzyme E2 S)
